Abemaciclib
Homo sapiens, Harmonizome dataset DeepCoverMOA Drug Mechanisms of Action

Link: https://pubchem.ncbi.nlm.nih.gov/compound/46220502
Set type: drug perturbation
Association: gene-small molecule associations by differential expression of gene following small molecule perturbation
Measurement: protein expression by mass spectrometry

High expression (100):
PAH, APOB, APOE, NDFIP1, TNFRSF10D, F10, TMEM59, ITM2B, NDFIP2, AREG, NPDC1, LPIN1, LDLR, ITM2C, APLP2, PSAP, RNF149, SPINT2, NCOA4, IER2, APP, TMEM248, PCSK9, IFNGR1, TNFRSF10B,
APLP1, TSPAN3, CDKN1A, NR4A1, F5, ZNF587, HMGCR, ADM, JUN, B4GALT5, MFAP3, GDF15, SCD, TMUB1, MAP1LC3B2, FGFBP1, RNF130, TP53, MSMO1, SLC26A11, UGCG, CLK1, GINM1, IL13RA1, TNFRSF21,
ICAM5, DHCR7, ATF3, JAG1, LRP10, TNFRSF1A, TAX1BP1, HBA1, SDC4, CD81, ACVR1B, PRNP, F2RL1, FGFR4, MFGE8, PRG4, CDC37, SERINC5, INPP5J, RHOB, TMEM200A, BMPR1A, SLC30A1, SESN2, HGFAC,
CLDND1, GEM, OSMR, EPHA2, MIB2, RHOD, CLK4, SERINC1, CTSA, PTPRS, FHIT, HS6ST2, PLEKHB2, MFAP3L, CHKB, PIGQ, CD82, IGFBP3, ZBTB17, INHBA, GJC1, BTBD3, ASIC1, CLCN2, PER1

Low expression (99):
RMDN2, MT2A, RNF26, FAM117B, CCNE2, JRKL, ESCO2, CDC25B, MLLT3, KIAA0586, PPP1R15B, CDKN3, CCNF, DONSON, MLPH, EXO1, SKA2, FAM117A, CDC20, FBXO5, CYP24A1, APBB1, ODC1, PTTG1, AMD1,
STK17B, RRM2, GRB7, CENPF, RAD51AP1, NOVA2, ZMYND19, NUF2, NCOA1, RAD51, DBF4, CDCA7, KNL1, ZMYM5, PCLAF, SOX6, TNS4, FAM111B, DLG5, DCLRE1A, WDR25, CDC25C, GNB5, NDC80, BRWD1,
ZNF611, GMNN, ZNF217, RBIS, CLSPN, GAS2L3, CDC6, FAM161A, STIL, TIPE1, KLHL25, TMUB2, UBE2T, N4BP2L2, HNRNPA1, NEIL3, DEPDC1, CHEK1, FBXO33, DUSP6, BRCA1, PAIP2, CEP55, RGS3, BUB1,
ZGRF1, TTK, ARID3A, BARD1, RGS12, KMT5A, TSEN15, ASF1B, NABP1, HELLS, ASPM, CASP8AP2, NEK2, BRIP1, ARL13B, MARCHF7, PLK1, KNSTRN, DAB2, MMADHC, IRF2BP2, CCNB2, AKIRIN2, ARHGEF39
